Organism: Homo sapiens
Source: Enrichr library RummaGEO DrugPerturbations 2025
Set type: genes differentially expressed after treatment with a drug or compound
Resource: https://rummageo.com/

Up-regulated or higher (1063):
AAK1, ABCA10, ABCA5, ABCA7, ABCB10, ABHD12, ABHD14B, ABTB1, ABTB2, ACCS, ACD, ACER3, ACP3, ACRBP, ADA, ADA2, ADAM11, ADAP1, ADAT1, ADCY4, ADCY7, ADCY9, ADGRA2, ADI1, ADPGK,
ADRB2, AFF3, AGO1, AGO3, AGO4, AGTRAP, AHRR, AKAP11, AKAP13, ALCAM, ALDH16A1, ALDH2, ALDH3B1, ALDH4A1, AMPD3, AMPH, ANGEL2, ANKAR, ANKRD18A, ANKRD33B, ANKRD36, ANKRD40CL, ANKRD44, AOAH, AP1G2,
AP1S3, AP5B1, APAF1, APLP2, APOBR, ARAP1, ARHGAP1, ARHGAP17, ARHGAP25, ARHGAP27, ARHGAP45, ARHGEF18, ARHGEF33, ARHGEF38, ARL11, ARL17B, ARL4C, ARPC4-TTLL3, ARRDC2, ARSD, ARSG, ARTN, AS3MT, ASAH1, ASAP1,
ASGR1, ASRGL1, ATF6B, ATG16L2, ATG9A, ATL3, ATM, ATP2A3, ATP6V0A2, ATP6V0D1, ATP6V1A, ATP6V1C2, ATP6V1D, ATP8B3, ATP9B, ATRN, ATXN1, ATXN7L1, AWAT1, AXDND1, AXIN1, AZIN1, B2M, B3GNT8, B4GALT5,
BASP1, BBS2, BCL11A, BCL2L11, BCL7A, BDH1, BEST1, BIVM-ERCC5, BLVRB, BMF, BMP8A, BMP8B, BRF1, BRIP1, BRPF3, BSG, BTAF1, BTG1, BTN2A2, C18orf32, C1orf162, C1QTNF6, C3, C3orf62, C5AR2,
C6orf58, C6orf89, C8G, C8orf44-SGK3, CA5B, CACNA2D3, CADM1, CALCOCO1, CALCRL, CAPN3, CARD8, CASP1, CATSPERG, CBFA2T2, CBFA2T3, CBL, CCDC14, CCDC146, CCDC149, CCDC154, CCDC159, CCDC186, CCDC88B, CCDC88C, CCDC9B,
CCL23, CCM2, CCNYL1, CCR2, CD101, CD1D, CD244, CD300LB, CD302, CD33, CD36, CD37, CD38, CD68, CD74, CD84, CD93, CDC42EP3, CDC42EP4, CDC50A, CDKN3, CEACAM4, CEBPD, CEND1, CEP135,
CEP19, CEP192, CERK, CES1, CES4A, CFAP44, CFAP70, CFLAR, CHML, CHRNA2, CHST12, CIITA, CILP2, CIRBP, CLASP2, CLCC1, CLCF1, CLCN1, CLCN7, CLDN15, CLINT1, CLIP2, CLSTN1, CLTCL1, CMTR2,
CNN2, CNPPD1, CNPY3, CNTN4, CNTRL, COL18A1, COL23A1, COL24A1, COL25A1, COL4A1, COL9A2, COLQ, CORO2A, COTL1, CPM, CPNE2, CPT1A, CREB1, CREG1, CRELD1, CRTAP, CRTC1, CRYM, CS, CSF1R,
CSF2RA, CSF3R, CSGALNACT1, CST3, CTBS, CTSA, CTSG, CTSO, CTSS, CUL9, CUX1, CUX2, CXCR2, CXCR4, CXXC5, CYBA, CYBB, CYP1B1, CYTH3, DAG1, DAPP1, DBNL, DCAF6, DDHD1, DDOST,
DEF8, DENND1B, DENND1C, DENND4B, DGCR2, DGKG, DGKZ, DHRS9, DMRTC1B, DMXL1, DNAAF9, DNAH1, DNAJC4, DNAJC5, DNASE1, DNASE2, DNPEP, DOCK4, DOK6, DOP1B, DPEP2, DPY19L1, DRC7, DST, DUSP22,
EDEM3, EEF1G, EEPD1, EFCAB12, EFR3A, EHD1, EHHADH, ELMO1, ELOVL2, EMILIN2, ENGASE, ENTPD4, EPB41L3, ERCC6L2, ERLIN2, ERMP1, ERN1, ERP29, ERVW-1, ETDA, EVI5, EVL, EXOC3, EXOC7, FA2H,
FAABTP, FAAP100, FAM111A, FAM135A, FAM135B, FAM168A, FAM193B, FAM43A, FBLN1, FBXL5, FCAR, FER, FES, FGD2, FGD3, FGD4, FGL2, FILIP1L, FLCN, FLII, FLNA, FLNB, FLT3, FMO5, FN1,
FNBP1, FNBP4, FNIP1, FOS, FOSL2, FOXN2, FPGT-TNNI3K, FRY, FUCA1, FUT4, FYB1, FYRD1, GAA, GABPB2, GALNS, GALNT15, GALNT2, GALT, GANC, GAPT, GAS7, GBA1, GCLM, GCNT1, GDPD3,
GGA2, GGA3, GGNBP2, GIT2, GLG1, GLYAT, GM2A, GMIP, GNA12, GNAI2, GNG7, GNPTG, GPATCH2L, GPCPD1, GPM6B, GPR139, GPR141, GPR160, GPR183, GPR52, GPR68, GPT, GRB2, GRN, GSG1L,
GUSB, GXYLT2, H2BK1, HAL, HBEGF, HCLS1, HDAC4, HDAC6, HECTD1, HECTD4, HELB, HERC3, HEXA, HEXD, HGFAC, HGSNAT, HIPK1, HLA-A, HLA-B, HLA-C, HMGN1, HOOK3, HPD, HPS5, HRH4,
HSPE1-MOB4, ICAM3, IFFO1, IFNAR2, IGFLR1, IGSF10, IGSF6, IKZF1, IL11RA, IL13RA1, IL16, IL17RA, IL6R, ILDR2, IMPA2, INO80D, INPP4A, INSR, INTS3, IQCE, IQGAP2, IQSEC2, IRAK3, IRAK4, IRF5,
IRF8, IRS2, IRX3, ITGA4, ITGAL, ITGB2, ITGB7, ITM2C, JAK2, JAML, JARID2, JMJD7-PLA2G4B, KANSL3, KBTBD11, KCNA2, KCNA3, KCNB1, KCNE3, KCNJ12, KCNJ2, KCNJ9, KCNQ3, KCP, KCTD20, KDM2B,
KDM3B, KHNYN, KIAA0513, KIAA0930, KIDINS220, KIF20B, KIF7, KIFC2, KLF13, KLF4, KLF7, KLHL22, KLHL29, KLHL36, KRABD2, KRTAP5-10, KYNU, L3HYPDH, LAIR1, LAMP1, LAMP2, LAMP5, LIG4, LILRA1, LILRA2,
LILRB2, LILRB4, LINGO3, LMNA, LMO4, LOC107987479, LPAR2, LPAR4, LPCAT1, LPCAT2, LPIN2, LPXN, LRG1, LRRC25, LRRC37A2, LRRC69, LRRK2, LRRN2, LRTM1, LSP1, LTB, LYST, LYZ, MAB21L3, MAN2A2,
MAN2B1, MAN2B2, MANBA, MAP3K3, MAP4K1, MAPK14, MAPK8IP3, MARCHF2, MARCO, MASP2, MAST3, MATCAP1, MBOAT7, MBTPS1, MCMBP, MDM4, MEFV, METAP1D, METTL9, MGAM2, MGAT4A, MGLL, MGRN1, MIA3, MICAL2,
MICALL2, MIDEAS, MILR1, MIMS2, MLC1, MLXIP, MMAB, MMP17, MMP24OS, MMP28, MNDA, MOB1A, MOB3A, MOGAT3, MPEG1, MPPE1, MPZ, MRTFA, MS4A4A, MS4A4E, MS4A6A, MSRB1, MT2A, MTERF4, MTURN,
MUC12, MUC15, MUC19, MVP, MXD4, MYCBPAP, MYO15B, MYO18A, MYO1F, MYO1G, MYO5A, MYO9B, MYOCOS, MYOM1, MYSM1, MYT1, NACC2, NADK, NAGA, NAGK, NAIP, NAT8, NBEAL2, NBPF10, NBPF19,
NBPF20, NCALD, NCBP3, NCF4, NCKAP1L, NCOA2, NCOA4, NDRG1, NECTIN1, NEIL1, NEIL3, NEU3, NFAM1, NFATC1, NFATC2, NFXL1, NHSL2, NISCH, NKD2, NLRC5, NLRP3, NLRP4, NLRX1, NME8, NOL4L,
NOMO3, NOP53, NOTCH1, NOTCH2, NOTCH2NLC, NOXA1, NPC2, NPFFR1, NPIPB13, NPIPB2, NPLOC4, NTNG2, NUDT16, NXF3, OARD1, OFD1, OLFML3, ONECUT2, OPCML, OR2T12, OR6C4, OR6C6, OS9, OSBP2, OTUD3,
OTULINL, P2RX4, P2RY2, P2RY6, PABPC4, PACS2, PADI2, PALD1, PAQR8, PARL, PARP8, PARVG, PATL2, PBX2, PBXIP1, PCDHA6, PCDHGB4, PCNX1, PCNX3, PCSK4, PCYOX1L, PDCD6IP, PDE3B, PDE7A, PDK2,
PDK3, PDLIM2, PDZD7, PEAK3, PECAM1, PEDS1, PHACTR3, PHAF1, PHC3, PHKA2, PIGG, PIGL, PIK3CB, PIK3R5, PINK1, PIP4P2, PIR, PITPNC1, PITPNM1, PIWIL4, PLA2G6, PLAC8, PLAGL1, PLB1, PLBD2,
PLCB2, PLCB4, PLCG2, PLCL2, PLD3, PLD4, PLEKHM1, PLET1, PLIN1, PLPP6, PLPPR2, PLPPR3, PLXNB2, PM20D2, PMFBP1, PNKD, POLDIP3, POLG2, POLR2J3, POMT1, PPARGC1B, PPIAL4H, PPP1R9B, PPWD1, PRCP,
PREX1, PRG2, PRICKLE1, PRKAG2, PRKCA, PRKCB, PRLR, PRMT2IP, PROC, PRRG4, PRSS51, PRUNE2, PSD4, PSEN1, PSG5, PSMB9, PSPC1, PSTPIP1, PTAFR, PTGER2, PTGES2, PTK2B, PTPN3, PTPRB, PTPRJ,
PXMP4, RAB27A, RAB36, RAB37, RAB3D, RAB44, RAB4B, RALGAPA2, RALGAPB, RALGPS1, RASA3, RASGRP4, RASSF2, RBKS, RBL2, RBM23, RBM47, RC3H1, RCAN1, RCBTB1, RCBTB2, RCOR1, RCOR3, RDH16, REL,
RELCH, RET, RFX8, RGL2, RGMA, RGS12, RGS14, RGS18, RHOBTB2, RHOG, RHOU, RHPN1, RIPK3, RMND5B, RNASE6, RNASET2, RNF141, RNF146, RNFT1, RNPC3, RPL28, RPL36A, RPL36A-HNRNPH2, RPS28, RPS6KA4,
RPS8, RPSA, RRM2B, RSPH6A, RSPO4, RSRP1, RUFY4, RXRA, RYR2, SAMHD1, SASH1, SCUBE1, SCUBE3, SCX, SDSL, SEC16B, SEC22B, SECISBP2L, SEL1L, SEL1L3, SELENON, SEMA4A, SEMA6B, SEPHS2, SEPSECS,
SERINC5, SERPINB10, SERPINB2, SERPINB8, SERPINF1, SERPINI2, SESN3, SETDB2, SFMBT2, SFTPA2, SFXN2, SFXN5, SGK3, SGSM1, SHISA2, SHOX2, SHQ1, SIAE, SIDT2, SIGIRR, SIGLEC14, SIGLEC6, SIPA1, SIRAL2, SIRPA,
SIRPB1, SIRPB2, SKAP2, SLC12A9, SLC15A2, SLC15A4, SLC22A15, SLC22A4, SLC22A5, SLC23A1, SLC25A20, SLC25A29, SLC25A30, SLC2A4RG, SLC35E2B, SLC35H1, SLC36A1, SLC38A12, SLC39A11, SLC43A2, SLC44A1, SLC45A4, SLC46A2, SLC46A3, SLC48A1,
SLC4A8, SLC5A2, SLC5A3, SLC66A1, SLC8A1, SLC8B1, SLC9A3, SLCO1B1, SLCO3A1, SLIT3, SMAD3, SMCHD1, SMCR8, SMIM8, SMYD4, SNN, SNX30, SORL1, SOX13, SPART, SPDYE2, SPDYE6, SPECC1, SPEF2, SPG11,
SPIDR, SPNS3, SPRY4, SRPX, SSBP2, ST8SIA4, STAM2, STAT5A, STIM2, STK36, STOX2, STX11, STX18, STX3, SUCO, SULT1C4, SUN2, SUPT20H, SUPT5H, SUSD6, SYCP2L, SYK, SYNGR1, SYNJ2BP-COX16, SZT2,
TACC3, TAGLN, TALDO1, TANGO2, TAPBP, TAPBPL, TAS2R20, TASL, TBC1D13, TBC1D2, TBC1D8, TBR1, TCEANC, TDRD7, TENT5A, TEP1, TET2, TEX2, TFE3, TFEB, TFEC, TGFBR1, TGM5, THBD, THBS3,
THBS4, THTPA, TIFAB, TIPARP, TK2, TLE4, TLR2, TLR5, TLR6, TLR9, TMEM131L, TMEM164, TMEM168, TMEM170B, TMEM175, TMEM191C, TMEM245, TMEM266, TMEM38B, TMEM71, TMEM72, TMOD1, TMOD2, TMPPE, TNF,
TNFAIP2, TNFRSF11A, TNFRSF1B, TNFSF13B, TNRC6B, TNS1, TOLLIP, TOM1L2, TOP1MT, TOR1AIP1, TP53RK, TPCN1, TRAPPC6A, TRERF1, TRIOBP, TRPM2, TSEN34, TSGA10, TSPOAP1, TTC17, TTC31, TTC7A, TTLL3, TTR, TTYH1,
TTYH2, TUBGCP6, TYROBP, UAP1L1, UBA7, UBE3B, UBN2, UBQLN2, UBXN11, UCN, UGGT1, UNC13D, UNC80, UNKL, UPK3A, USP20, USP47, USP48, VAMP8, VAV1, VIT, VMAC, VPS11, VPS13A, VPS13C,
VPS52, VSIR, WASHC2C, WBP1, WDFY1, WDFY2, WDR27, WDR47, WDR81, WNT7B, XYLT1, ZBBX, ZBED8L, ZBTB37, ZC2HC1B, ZC3H4, ZCWPW1, ZDHHC2, ZEB2, ZER1, ZFHX3, ZFP36, ZFP36L2, ZFP62, ZFYVE26,
ZFYVE28, ZKSCAN4, ZMAT3, ZMIZ2, ZMYM6, ZNF101, ZNF106, ZNF136, ZNF185, ZNF226, ZNF251, ZNF26, ZNF333, ZNF385A, ZNF41, ZNF417, ZNF431, ZNF438, ZNF443, ZNF493, ZNF548, ZNF587, ZNF587B, ZNF589, ZNF610,
ZNF641, ZNF701, ZNF736, ZNF765, ZNF774, ZNF799, ZNF808, ZNF81, ZNF83, ZNG1F, ZNRF2, ZSCAN5A, ZSWIM8

Down-regulated or lower (868):
GART, NTSR1, ARHGAP23, CORO1C, GRPEL2, SEC24D, DFFA, CECR2, PRDX5, SHFL, SOX12, NT5M, PSAT1, RPIA, NOP14, EGR1, MMP14, YBX3, IVNS1ABP, FAR2, TACR1, FBXW10B, OGFRL1, PRR14, EPOP,
UBE2D3, EIF4EBP1, CLRN1, PDGFA, LGALS3, EEF1A2, PTP4A3, OPN3, BCAT1, TMEM221, SCO2, RAP1GDS1, LAPTM4B, RNF41, XPOT, DUSP5, PFKP, H1-2, RAB6B, SLC7A11, ITPRIPL2, PSPH, SARNP, ATIC, DDX60,
PMAIP1, ASPNAT, BBC3, SHISA5, SMARCB1, RBCK1, ACOT2, SOCS2, GDF11, VWF, MOV10, RPRD1A, ELANE, HAUS1, VARS1, SLC2A3, CPNE5, NTHL1, DUSP8, TBC1D4, CD44, TREM1, IFITM1, ELOC, IER5,
SOAT2, KRT81, CNBP, CTDNEP1, ACSS2, DOK2, PAX8, CDC123, PI4K2A, OCSTAMP, STC2, NCAPG, PTPN6, SLC6A8, MAD1L1, ZIC2, GBP2, KLHDC7B, H3-3B, MYO1E, HMGCS1, STEAP3, LONRF1, ADGRB1, APOL4,
CCSER2, DPYD, RBFOX2, APOC1, ADCY8, ZYX, SH3D19, SNRPB, CCAR1, CSPG4, SEC24C, DTX3L, ARHGAP18, CD276, BUD31, NCOR2, YARS1, AGAP3, TRAP1, FXYD5, NAMPT, S100A10, GGT5, TRANK1, NUPR1,
DENND11, ADM2, PCK2, TREML2, DNAJC5, IPO4, PRMT5, ANKRD28, DHCR24, ETV5, EPRS1, IFI44, PDE4A, FKBP5, ABCA1, NME1, HVCN1, COPS9, HERC5, BIVM, EMP1, MTFP1, URI1, SLC6A9, BATF3,
SAMD9, FASN, RAB31, ISG15, INHBE, FCMR, KCNG1, APBA2, IL7R, GIPC1, LIMA1, RBFA, ADGRE5, WDR46, KSR1, CYP2S1, SUSD3, EIF4H, DPYSL3, FERMT1, HDGF, SORD, MYC, ATF4, ITGB5,
PHKA1, KLK10, SEPTIN9, ADIPOR2, RGS1, GPC1, HADH, CDCA7, PARP14, TRIM16, PPP1R27, CABLES1, CKS1B, MSMO1, NOLC1, EIF2AK2, CD55, PARP12, LURAP1L, METAP2, DLGAP4, MARS1, PSMG4, SEPTIN11, MND1,
SND1, COL12A1, HIVEP2, CCL24, INO80C, PFKFB4, ACSM3, EIF1, SLC39A3, GYPC, DLG5, PHLDA3, NAP1L5, NDST1, CSNK2A2, RPE, PRKD2, DNAJC7, NANP, DHCR7, SOCS1, DDX1, BHLHE40, OAS1, IGFBP2,
MUSK, CDK8, UBFD1, PPP1R18, ZNF395, PNOC, PEMT, SPRY2, PRMT3, CD86, NRROS, IL17RE, PYGL, PLP2, PLK1, GSTO1, ANKEF1, LPO, SWAP70, GBE1, LPIN1, GARS1, PCBP2, TMBIM1, HNRNPC,
SLCO4C1, TESC, EIF3B, RAB33A, ANGPT1, SV2A, SLC41A1, GPT2, COPG1, SLC25A1, PDPK1, PNKD, PGAM4, TUSC1, OASL, INAVA, FDPS, TUBE1, U2AF1, B3GNT5, ENTREP3, TRIM54, CCDC69, ANXA11, DUSP7,
PEBP1, DLX3, S100P, DBNDD2, SHMT2, EIF3C, RBM18, SOCS3, TMEM135, RBM34, STON1-GTF2A1L, NCS1, MARCKSL1, CD83, C3AR1, NCOA3, PHF5A, TPGS2, GAPDH, TPD52, METTL13, IER2, ARF1, SPRY1, EIF3D,
TARS1, OR6K3, IDI1, CSTF3, MMAB, AK6, TREM2, ITGAM, ARPC5L, SLC39A8, RNF145, OAS2, AGK, SLC25A23, HSP90AB1, ALOX12, OPTN, TSC22D3, SPIN4, PFDN4, CMTM2, SCD, SORT1, SLC7A5, CACNA2D4,
OPLAH, ARID3B, AP2S1, WARS1, NES, STAT1, SMIM3, ADGRL3, NOB1, HSPB1, CD99, CD6, CHRNA5, KLHDC4, CBX6, BNIP3, YWHAH, SPATS2L, RCOR2, CNDP2, MTHFD2, PCYT2, EXOSC7, RNF19B, MRPS15,
INHBA, CYB5B, AHR, PVR, STARD4, POLR2H, SSR3, CD9, RFXANK, CDH24, USP18, CEACAM21, MFNG, MB, NXPH4, IFITM3, FASTKD4, TUBA1A, RGPD8, ATF3, ECSIT, SLC16A9, TFRC, SCFD2, CASP7,
PTP4A2, ESYT1, PLEKHO1, SAMD9L, METRNL, LONP1, GALM, ADCY6, QPCTL, GMDS, SESN2, N4BP2L1, NARS1, TEAD3, CISH, SIGMAR1, FCER2, PLAUR, IFRD2, UBE2R2, C12orf57, FLOT1, STK24, TMT1B, JAGN1,
LYAR, WDR43, FZD4, LMBR1, CD3D, KIF21B, NAT14, RAN, MYLIP, HMGB3, ADGRG3, HPS3, WSB2, MXRA7, DIXDC1, CLPP, COL1A1, STOM, RPS6KA1, CD109, CENPV, VWA7, PLAU, AHCY, WARS2,
RTCB, MRAS, NUP35, MEX3A, GPRC5C, JDP2, PMP22, CTNNAL1, PRPF19, SPATA13, SERPINI1, DBN1, USP22, GALP, NRTN, HSPA9, MVK, HSPB7, CCND2, IER3, TPM3, SF3B2, MRPL37, MX1, TKT,
CNRIP1, NECTIN2, AATF, BAG1, ROS1, ADRB1, PKIB, TBCA, WDR3, INSIG1, MRPL49, ASIC1, UPP1, PUS1, LPCAT3, OAF, PAF1, IARS1, IFIT5, IFIH1, TMEM87A, GRSF1, PPIA, PODXL, EMP3,
NUDT8, ATP10A, SPARC, LDHA, FBXO17, ALDH9A1, NOL7, TMEM109, CDC42BPB, CARS1, GOT2, CBR4, REXO2, TMEM59L, UTP4, B4GALNT3, CCL3, SELPLG, LGALS1, CCT3, CDPF1, PUS7, APOE, PPARD, SREBF1,
SLIT3, FSCN1, ELP5, KIF2A, PUM3, MX2, BAIAP3, SPNS2, NUDT4, FLVCR2, EIF5AL1, STAP1, ASNS, NRIP3, ALDH1L2, ANKH, IL1RAP, ATP8B2, HSPA13, SAMSN1, PLD6, KDM1A, RAD54L, PHLDA2, KLF11,
IFIT1, DLL1, PLSCR1, PHC2, LDLR, COPS5, TGFB1, RHOC, TBC1D16, RDH10, NHERF2, DLAT, MPO, CHCHD2, IFRD1, CSNK1A1, STON1, DPYSL2, EPDR1, ABCD1, PKDCC, APOL6, HAX1, CMTM3, PTMS,
ANP32B, PTPRS, COPB1, LDHB, CLIC1, MARCHF5, EVPL, CCND3, SFXN4, HEG1, EIF2S2, PRR7, SLFN12L, DBI, RGCC, MCTP1, FYN, COL27A1, PTPN22, KARS1, ISG20, EWSR1, GUCY2F, SLC38A1, FDFT1,
CTDSP1, CCDC74B, KDM7A, CCNI, ECI1, IFIT3, NR1H2, IFI44L, MTMR2, FADS2, DDX10, SERBP1, EXOSC5, VAT1L, THOC5, DUSP16, RANBP9, ACTG1, RUVBL1, ASS1, UBE2D2, CCDC86, SLC38A5, DPH2, PES1,
PEX5, RSAD2, GNAS, LARS1, RTN4, CHAC1, ZNF791, HSPD1, KCNS3, SLAMF1, TGM3, SARS1, ST6GAL1, STARD7, NEXN, OTUD7B, IPO5, GLS2, VEGFA, SPATC1L, RELB, SRI, VDAC1, MAP4, MTHFD1L,
SIGLEC1, TMSB10, LOC102724560, UBALD2, RHOB, S100A9, AK4, PKM, APP, IFI6, SREBF2, JUND, SLC38A2, RPS6KA2, P2RX7, SQLE, CYTIP, CCL5, RAB34, SLC3A2, TRIM13, DNAJC1, SLC25A32, IFIT2, HERC6,
SYNGAP1, APOC2, SLFN5, CD163L1, NPM3, S1PR5, MLST8, KLF6, FLNC, KLF9, KIFC3, LRPPRC, VCAN, TES, NAT10, MZT1, GAS2L1, AQP3, TSR1, TIMM44, C1QBP, SLC7A1, JUP, ACACA, IFI27,
RABEPK, SNX8, PLRG1, TLE5, GLUL, KCTD15, WNT9A, CHPF, DESI2, DNAJA2, EIF4A1, ADAMTS1, EPSTI1, ALDOC, MRPL9, PALS2, TPM4, HMGA1, PTPN7, NAV2, DDN, AGPAT4, PPM1E, MRPL30, RGS16,
IGFBP4, SZRD1, POLR3G, FAM89A, ULBP1, SSRP1, CAMK1, FURIN, ANKRD27, BCL2L2, NR4A1, MATK, CIPC, GRB10, CHCHD3, SLC1A5, WBP2, UBA2, ARRB1, AGAP1, XBP1, PRAG1, CD300A, SLC7A2, ABI2,
MCUR1, PIM3, ALDH18A1, RDH11, FOXO3B, SET, WWC1, TNFSF9, XIRP1, HCST, RFTN1, FAM124A, LY6E, LAMA4, ARHGEF12, LYRM1, CFH, PLTP, MCUB, AARS1, ACSL3, POLD2, SLAMF7, DTD1, NIPSNAP1,
TRIB3, XAF1, JUN, SAP18, ZNF768, MRTO4, SLC1A4, RNF187, RAB20, DCTD, VLDLR, TMEM154, CR1, NLE1, HSPA8, INTS10, PCLAF, ENSA, NAA30, RPL36AL, FMNL3, CCDC47, ULBP2, IRF7, DCTPP1,
GOLPH3, PTPN14, KDELR1, TNNT1, TAGLN2, OAS3, RHBDD2, ENPP2, POLR2C, PDP2, PHGDH, NIBAN1, NCBP2AS2, BUB3, CCL3L1, OTOF, TYSND1, CCDC25, ZNF286A, TRIP10, COXFA4L2, ICAM5, SLC39A1, CCL2, CLEC5A,
MRPL3, PYCR1, GSDME, RSL24D1, PBK, ABCF2-H2BK1, SLC71A1, SLC25A15, EPS8, UTP18, SDC2, RRP12, SERPINH1, POLR1E, CFAP96, MVD, ABCC4, CDCA7L, MTSS2, GJA1, TNFAIP3, SPON2, DDIT4, KPNB1, CXCL11,
MACROD1, CCT7, SAE1, STRBP, EIF3J, IRF9, HCAR2, CEP170B, VSIG2, IFI16, GKN1, HIP1R, PAICS, CCT4, HELZ2, LAP3, CLIC4, CYFIP2, DACT3, ADAMTS14, PEA15, CMSS1, PIH1D1, CGREF1, ATF5,
LGALS3BP, MRPS34, NCOA7, ULK1, GPRIN3, HOMER1, ACLY, MID1IP1, FAM216A, CD70, LZTS1, PARP9, DTNB, EIF1AY, TWF2, PARVB, AXL, TUFM

Gene list: GSE185519 3 V 2 GILTERITINIB HUMAN
Study: GSE185519
